Organism: Homo sapiens
Source: CM4AI KOLF21J CRISPRi Gene Perturbation Atlas, Harmonizome

Up-regulated genes (264):
SLC38A11, PKD1, SLC46A1, SLC30A4, MRC2, ENTPD3, CEACAM21, OR52E5, SPOCK2, TXLNB, ICAM2, TF, CSDC2, LRRC3, GALNTL5, RBPMS, BATF, CFAP65, PLAAT4, FAM222A, RNASE1, IL11RA, TBCEL, IMPG1, OCSTAMP,
CLEC18B, FAM151A, SRPX2, SLC2A5, WFDC13, ALOX12B, WEE2, POLR3G, ZNF541, PPP1R3C, ERVW-1, LBH, CATSPERZ, RBM39, TICAM1, KIAA2013, MUC21, GATA4, FRG2C, MORN5, UNC93A, AZGP1, SPATA32, RELN, CATSPERD,
SERPINE1, C4orf17, HLA-DOB, BACC1, CRTAM, SMARCD2, PSMA8, VEGFD, GRK2, RUMY1, EDN1, MB, KCNJ15, HEXA, HELZ, COL4A5, CDK6, NTSR1, AREG, GAA, OVOL1, F7, XPNPEP2, CD48, BTK,
VSIG10L2, KLHDC7A, SMPX, SART3, SMIM22, DCST2, HSD17B13, FAM161B, KLK11, PFKFB1, MMP12, OIT3, RAB11FIP3, DNER, PCDHGB4, ABCA8, TAS2R60, CYSLTR1, TMEM217, MUC16, EZH1, ZC3HC1, NPIPA2, CLEC1B, WFDC3,
MLN, PIGN, OTP, ZNF324, ABCB11, NAPG, DCC, OLFM4, PCID2, SULT1A3, ERFE, CSH2, CHRNG, P2RY11, TSPAN1, OSTN, ITK, CD68, H2BC17, C11orf91, C1QTNF9B, GLRA1, TSSK6, LRRC61, UTS2B,
HCLS1, KLF2, OR13A1, PTPRQ, SYT9, HIP1R, ANKUB1, LHX5, RNF222, PLCB4, FLRT1, ALDH3A1, PGM5, BAALC, SGCA, SLC17A6, KRABD3, CAPS2, LRRC8E, GNPNAT1, DUSP28, MBLAC1, H2BW1, CSRP3, ELOVL3,
DAW1, CDK2, SPMAP1, KCNK15, CEP290, PCDH7, OR2AG1, GBP3, GFRAL, CYP4B1, VPREB3, ZIC4, OLFML1, MYF6, CELA1, HAS1, CDKN2A, FABP2, CREB5, TMEM132D, CCR6, ST18, LRRC73, C9orf43, TAF9B,
PRAP1, AGR2, SOD1, DNAJC28, CRISPLD2, TAGLN, SLC2A7, CRYBA1, CTAGE4, C1QL2, CYP3A43, TADA1, NETO1, TLX3, NIPAL4, CFAP74, OVOL3, ZMAT5, RRAD, ANKRD1, EYA4, KLF4, RIPOR3, CLEC4D, PALMD,
NANOGP8, CHRND, NPPB, KLK5, TXNDC2, HELLS, C6orf118, H1-8, BMP3, CRYBB3, HSF4, TCEA3, SYCP2, ACSL5, SFTPB, ANXA9, ANKRD55, AMIGO1, FAM153A, OR3A2, DMRTB1, LHX1, C6orf52, NPR2, NFAM1,
LRRN4, TFDP2, ESAM, GPR22, NACA2, ORM2, LRRC31, ATXN7L2, GPR83, SPATA9, ABHD15, TIMP4, LCNL1, FEN1, EXOC3L4, SLC2A2, TM2D3, PAX6, SAMD9L, CCND1, RASSF5, CRHR1, TMPRSS12, TEX101, NHLH1,
CFAP157, PLCXD3, CNN1, FAM221B, TMEM235, TTLL2, PNLDC1, DTNBP1, MYEOV, CYGB, MPHOSPH10, ADAT3, MS4A5, PFKFB2

Silenced gene: CPT1C
